Organism: Homo sapiens
Source: Harmonizome dataset CM4AI KOLF21J CRISPRi Gene Perturbation Atlas
Set type: gene perturbation
Association: gene-gene perturbation associations by differential expression of gene A following perturbation of gene B
Measurement: gene expression by RNA-seq

Increased expression (200):
PTPRC, AKR7L, VWA5B2, IGFL2, SPINK6, BTK, GJA10, WT1, DAPP1, PDE7B, SLC6A2, CD96, DDX43, LBHD1, RAET1E, HBA2, TANC2, ARHGDIB, SLC22A10, PLEKHG7, AGTR1, FETUB, C6orf58, LRG1, PSCA,
CPB2, LRRC52, MAGED4, C8orf74, PLK5, WWC3, IL2RA, DR1, KCNE4, KIAA2012, TNFSF18, TNFSF10, C19orf67, FLI1, PTGFR, POSTN, BSX, TNFRSF9, SLC28A2, VCX, LOC107986837, MPIG6B, VXN, KASH5, RTL9,
RTL8C, ANGPTL8, DEFB108B, PCDHGA9, ST6GALNAC2, TEX13D, H3C3, COXFA4L2, CIMAP2, TEX53, LINC02268, ANKRD42-DT, DEFB109B, C1orf232, GNG5B, H4C14, BCCIP, FMO2, PLCZ1, BARX2, GSC, GJD2, ACP5, MSX2, ANXA13,
OLAH, C3orf80, TNFRSF18, GPR132, ABCB11, TBC1D3L, CYP2C9, SMPX, TREX2, RDH8, GRAP, GATA4, CSAG1, CNTN6, NXPE1, TMC3, BMX, HHLA2, CRYBB2, MAP3K19, SLC6A17, HKDC1, NPHS2, PCDHGA4, AGXT2,
KLHL6, EBLN1, CST1, NGB, LRRC43, TMEM132E, GNA15, KCNK3, TDRD10, SHOX2, OXGR1, IL40, ISLR, IL18, PENK, IDI2, PSG5, ORM2, ERVV-1, LRRN4, CLEC18A, EOMES, PRSS33, DLX2, SYNGR4,
PPP1R14D, P2RX1, KCNK4, ITGA10, KCNV1, NEIL1, SLC17A8, USP12, SLC17A6, PLA2G4D, TBC1D28, DAND5, POTEF, MAPK8IP2, GPR179, TRPM5, SLX1B, CD80, TGM6, TEX38, PASD1, RASGRF1, AMER2, ACKR2, LVRN,
NUTM2F, UBASH3A, BOLA2, PODN, TPH1, SPACA1, HOXB3, OR10G4, ATL1, MAP3K10, ELK1, OR4D1, ZNF550, CECR2, NPIPA6, GPHA2, RALYL, MMP16, ADRB2, CLCNKB, SHISA7, FEM1C, XRCC1, TOMM70, SKA1,
SALL3, P2RY12, PDHX, ZNF180, FMC1, SYPL1, RFLNB, RGL3, ATPAF2, SMURF1, FOXRED2, FAM161A, DKK2, TFE3, ENAH, KLKB1, CRYZL1, FAM53A, TOB2, RASL11B, HECA, ABI1, LIAS, DDR2, PLK1

Decreased expression (98):
MEI1, NRGN, AMDHD1, TMEM229B, AGBL1, DEFB134, HSD3B7, CMPK2, COX7A1, ZNF573, SMYD5, FAM186A, EBF3, TAS2R31, SMOC1, TMTC4, MID2, C19orf38, HCRTR1, ZBTB43, MAPRE3, DLX4, PRSS36, SHE, RASIP1,
ELF4, CNDP1, DNAH14, MTMR11, UGT2A1, GPR150, ERVV-2, ADAP1, NPL, SPEF1, COL9A2, GBGT1, PGR, LOC124903233, HCLS1, S100A14, MAP6, THTPA, HIVEP3, PF4, MISP3, SHC4, CLEC4G, FAM209B, MOB3C,
PCP4L1, VWA5A, CYSRT1, FZD4, PARVB, TMEM70, NDUFAF7, LGALS3BP, MALRD1, H1-10, PCDH17, ARHGEF35, PDLIM3, NKAIN2, PDCD5, ALG5, DHRS2, PRPH2, CPAP, RERG, PDCD6IP, TOX4, FRMPD2, ZDBF2, GSKIP,
AP2B1, ASB16, FRS3, HDAC11, GATAD1, CCDC73, RPL37A, DAB1, CYLD, SPATA20, EYA4, SLC22A2, C22orf23, TBC1D8B, OTUD3, SPATA6, LCMT2, ATG14, ZMAT1, JPH3, NCOA5, LAPTM4B, CCDC9

Set: RASSF1
Ras association (RalGDS/AF-6) domain family member 1. This gene encodes a protein similar to the RAS effector proteins. Loss or altered expression of this gene has been associated with the pathogenesis of a variety of cancers, which suggests the tumor suppressor function of this gene. The inactivation of this gene was found to be correlated with the hypermethylation of its CpG-island promoter region. The encoded protein was found to interact with DNA repair protein XPA. The protein was also shown to inhibit the accumulation of cyclin D1, and thus induce cell cycle arrest. Several alternatively spliced transcript variants of this gene encoding distinct isoforms have been reported. [provided by RefSeq, May 2011] (NCBI Entrez Gene Database, 11186)
